# GSE98973 3 V 0 SORAFENIB MOUSE

Organism: Mus musculus
Source: Enrichr library RummaGEO DrugPerturbations 2025
Set type: genes differentially expressed after treatment with a drug or compound
Resource: https://rummageo.com/

Up-regulated or higher (13):
- Gng14 (G protein subunit gamma 14)
- H2ac1 (H2A clustered histone 1)
- Il23r (interleukin 23 receptor)
- Gnl3 (guanine nucleotide binding protein nucleolar 3)
- Zfp697 (zinc finger protein 697)
- B3gnt6 (UDP-GlcNAc:betaGal beta-1,3-N-acetylglucosaminyltransferase 6)
- Cnga4 (cyclic nucleotide gated channel alpha 4)
- Gjd2 (gap junction protein, delta 2)
- Cckbr (cholecystokinin B receptor)
- Btn1a1 (butyrophilin, subfamily 1, member A1)
- Sebox (SEBOX homeobox)
- Ccdc180 (coiled-coil domain containing 180)
- Hivep1 (human immunodeficiency virus type I enhancer binding protein 1)

Down-regulated or lower (13):
- L3mbtl1 (L3MBTL1 histone methyl-lysine binding protein)
- Tubgcp5 (tubulin, gamma complex component 5)
- Sack1f (scaffolding CK1 anchoring protein F)
- Brinp3 (bone morphogenetic protein/retinoic acid inducible neural specific 3)
- Casr (calcium-sensing receptor)
- Rtn4rl1 (reticulon 4 receptor-like 1)
- Tm4sf5 (transmembrane 4 superfamily member 5)
- Gstt1 (glutathione S-transferase, theta 1)
- Aspa (aspartoacylase)
- Dsg2 (desmoglein 2)
- Gstz1 (glutathione transferase zeta 1 (maleylacetoacetate isomerase))
- Klhl33 (kelch-like 33)
- Ccdc149 (coiled-coil domain containing 149)

Study: GSE98973
